Gene set: GSE133516_0_v_6_kat7_human
Species: Homo sapiens
Database: Harmonizome dataset RummaGEO Gene Perturbation Signatures
Description: rna molm13 ctrl d5 cell line wildtype days knockout day5 human vs rna molm13 kat7ko d5 cell line days knockout day5 human (RummaGEO, )
Study: GSE133516
Link: https://rummageo.com/term-search?q=GSE133516
Set type: gene perturbation
Association: gene-gene perturbation associations by differential expression of genes across RNA-seq samples from NCBI GEO
Measurement: gene expression by RNA-seq

Increased expression (616):
BST2, LITAF, SEC16A, CSF1R, MFSD2A, GNAI2, SLC25A20, MCEMP1, PTTG2, TIFAB, SDSL, PAFAH2, LHFPL3, CST3, IL10RA, GADD45A, HMOX1, TFEB, RGS18, AP5B1, RAB32, PRMT2IP, SYT12, ST3GAL6, LRRC36,
ARRDC3, PI4KA, FPR1, HOMEZ, TMEM71, ALOX5AP, TGFA, PKN1, TRPM2, FIG4, ZSCAN5B, PLAUR, TKT, CLCF1, SLC29A3, MTMR11, OLR1, SUCNR1, IL12B, EPOR, STX11, UTY, NCF1, MKNK2, FEZF2,
PNKD, SPINT1, ATP6V1B2, PIPOX, ZCWPW2, ITPRIPL2, SIRPB1, DAPP1, PBX2, LILRB4, CITED4, GPKOW, RCBTB2, NINJ2, TRAPPC1, OS9, FBXL5, VPS8, C1RL, RNASEL, LURAP1, MPEG1, ZNF688, AKAP13, SH2B3,
PIWIL4, SPNS3, KCNE1, ROGDI, PGM1, SLC12A5, CASP1, NATD1, SIAE, PTPRJ, FCER1G, RAB29, MYCL, OGA, FUT7, UPK3A, COTL1, SLC2A9, NAT8, GABARAPL1, TLR2, TP53BP2, MAPK14, GNAS, LRP10,
JAK1, NFATC2, MAP3K5, KIAA0232, NUTM2E, ICAM3, CILP2, DBNL, ZSCAN10, PLAGL2, ARHGAP26, ZNF175, ERN1, MICU1, FMNL3, GLIPR2, CAPN2, TSC2, KLF6, GBA1, RAP2B, NLRC5, FLII, SYNPO, FLOT1,
IL1B, CFP, BCL2L11, IRS2, SLC36A1, ADGRE1, ARHGAP25, PCNX1, CPNE2, SUSD1, GPR45, AOAH, SSH2, S100A6, NKG7, RHOBTB2, EHD1, PIK3R5, ELF4, HPS1, IQGAP1, PLEKHO2, CLVS1, GCM2, NRBP1,
SIRPD, NDRG1, RALGAPA2, CXCR4, CR1, IL17RA, SDF4, FTL, ACO2, IL1RN, GAS7, PRICKLE1, FOLR3, WBP1, WIPF2, BBS12, KLF7, NRP1, ARPC1B, FILIP1L, ZFP36L2, MIA3, CHAMP1, IPCEF1, NAV3,
NLRP1, SQOR, RNASE3, HEBP2, OTUD1, RIPK1, SPRED2, NCALD, CTSZ, PPP1R11, MEGF9, TLR9, NLRC4, MIGA2, IQGAP2, HLA-A, ARRB2, BCL11B, KRCC1, IFI30, CES1, CCR2, TTC31, HLA-C, DOCK4,
PRMT2, LACTB, ETFB, CD101, IRF1, TAPBPL, CNGA4, LAMP1, TDRD9, MPO, EFHD2, KLF4, ERP29, TMEM86A, ZNF200, TBXAS1, IRF5, PLXDC2, LASP1, CMPK2, TFE3, CEBPE, VIM, ABCG1, GIT2,
CHI3L1, RNASE2, TMUB2, TNFRSF14, SLC22A4, LPIN2, CCDC149, DPYSL3, KAT2B, SLC22A15, NHSL2, ADD2, LILRA2, LY9, CCNA1, APOC1, MXD3, ARHGEF10L, PRKCB, B2M, CEP19, ACSL6, CXCR2, DCDC1, GPR68,
ITPK1, GNPTG, CLEC12A, CORO1A, KCNE3, CCDC97, RASGRP3, TRAF3IP2, ARHGDIB, KLRB1, HIP1, TMEM225B, PCED1B, PRAM1, CYB561D1, LPXN, GPR65, ARID5A, SIGLEC14, FCAR, FBP1, PLAC8, ANKRD33B, LRP3, VPS18,
ANXA1, NPC2, TOLLIP, NR2C2, TNFSF10, PECAM1, CUL9, CD84, BLVRB, SLC24A1, STAT3, SEMA4C, FCGRT, TOX4, ZNF227, OTULINL, PRKCA, PPP1R16B, STX4, EEPD1, SEMA6B, FGR, INPP4A, ZNF226, PRDM1,
TMEM191C, APAF1, LRMDA, PREX1, SH2D3C, SNX19, GPR34, PLD3, LTB4R, RNASE6, SSH1, CD244, ALDH6A1, EBF1, HLA-B, IL12RB1, SMPD1, TADA2B, MICAL2, MYOF, ALPK1, TNFAIP2, MEFV, SPINDOC, TRIM21,
SCGB1D1, CD300LF, AGO4, NIBAN1, TNFRSF1B, DPYD, CTSD, BTG1, BMF, NAGA, SIGLEC9, ERG28, NAIP, CEBPD, GPAT3, AIF1, NINJ1, ZFYVE26, NCOA7, ITGB2, P2RX4, SMAD7, NCF2, OR4F15, GNAT2,
FLYWCH2, ADD3, EPHB6, HRH2, ADAMDEC1, TMTC2, RBM47, RAB4B, TLE3, PRKAB1, SLC45A4, ORM2, CD74, SIRPA, AGTRAP, PINK1, TSHZ3, CFAP299, IDUA, CSF2RB, NBEAL2, FPR2, LAPTM5, CDH23, BPI,
CEBPB, IL13RA1, DPYSL2, ZNF75D, SERPINA1, GAPT, H2AX, LSP1, MAPKAPK2, HEXB, ACADVL, NLRP12, MICB, WIPI1, DUSP16, STIM1, VPS11, JMJD7, FAM156A, SLCO4C1, LMNA, S100A11, CAP1, NOTCH1, CACNA2D3,
TSPAN16, FRY, ITGB7, SIGLEC7, DHX58, ACSL1, CLDN6, VDR, FLOT2, PRDM16, DHX34, F11R, DLC1, DNAJC5, S100A8, KCNJ2, STX3, FOXO3, RGS19, VASP, MED29, DNASE2, SLC8A1, SMOX, BIN2,
RGS1, MAGEB10, PPP1R7, MROH2A, KLF13, FUCA1, DMXL2, ZNF366, KCTD12, S100A9, RHOU, DENND5A, TLR4, DENND1A, ST3GAL1, AGO1, ANKRD22, MPZ, VASH1, GSDME, SERTAD3, MTMR3, SIGLEC10, GNG2, SNAP29,
PRDM11, FAM43A, HSD11B1, ADCY7, KCTD17, ORAI2, ZNF641, C6orf89, RNF175, SLC1A4, GPR179, TMEM52B, SLC12A6, LRRC10, ATOH8, PHLDA1, IMPA2, STUM, MARCHF2, TRIOBP, RASSF3, DUSP10, TRAPPC9, HLA-E, MYT1,
COL21A1, PLCG2, THBD, HIPK1, SUSD6, TAGAP, SERPINB10, PDE6H, IGSF6, DISC1, STXBP2, TGFBR2, ARHGEF28, TNNI2, SESN3, TOP1MT, USF2, MLKL, CETP, TNFRSF10D, VSIR, MGAT4A, IL6R, CPQ, SIGLEC6,
STX5, KLK1, PGAP1, RNF213, ATOSB, MOB3A, ANKRD44, CD300LB, REPS2, HCLS1, LGALS8, ILDR1, STYXL1, CARD16, SFTPA2, SMPD3, ARSD, SORL1, SEC14L2, TNN, GPR82, MNDA, FAM168A, PDE4B, CAPZB,
TNKS, TMEM121B, CDC42EP4, TAB2, CD48, CYBB, IQGAP3, LYZ, IRF2, ZBTB7B, TMEM164, SLX4IP, IDS, ARHGAP27, BABAM2, IKBKE, HBEGF, MAP3K8, LRRK2, PLEKHA2, ADAMTS15, ZNF784, CLCN4, NOTCH2, H2AC4,
ADORA3, PTGES2, NR1H3, ZNF672, SLCO1B1, PSMB9, PLXNC1, CPVL, PKM, MARCHF1, ITPRIP, CNPY3, CDRT4, FOXO1, MSRB1, ATL1, AGTPBP1, SMCR8, HDAC4, FCRL1, CD36, CX3CR1, PSTPIP1, DDX60L, IER5L,
JUN, JOSD2, SERPINB2, DUSP6, GPR18, BRPF3, ARF5, RASSF7, RAB11FIP1, PCDHA6, INSL6, WDFY2, MSRA, RASSF2, SAMHD1, ITGAM, CASP4, FYB1, KLC4, FXYD6-FXYD2, GPR141, CARD6, SLAMF7, MMP28, LPO,
HAL, SLC7A7, KIAA0040, SEPSECS, VIT, SIRPB2, GRN, SH3RF1, C1orf162, SAP30L, GSG1L, ANXA5, PKD2L1, CREB3L2, ZDHHC24, AOC1

Decreased expression (987):
TMEM201, TELO2, KDM1B, ALKBH2, RHOBTB3, SNAPC3, ZFP57, TOX2, COA4, ARHGAP6, CSRP3, SLC16A1, TBL2, PIEZO2, NOP56, FLT3, SETD7, PODXL, GJA3, DOHH, C17orf58, BATF, PBX3, ZMYND19, TMEM109,
GLB1L2, MRPS18A, TUBB6, IRAK1, NME4, SLC2A4RG, FUS, PSMB5, SCMH1, ZNF618, COQ8A, PALM2AKAP2, MYEOV, STXBP4, ANGPT1, RC3H2, ARHGDIA, ADCY9, NBPF3, CYB561, POLR3A, NOP16, APEX1, SLC25A15, NFE2L3,
PREB, TRAP1, IFRD2, TTC38, ECSIT, TEAD3, POLR1E, MAPK12, NHERF2, PAXIP1, TASL, C17orf75, OGFOD1, PHGDH, ABHD17C, MRPL38, UTP20, SLC29A2, POMGNT2, AJUBA, UQCC4, DCP1B, GOLGA8M, PDE7A, CHST4,
TMEM52, ENG, PECR, EIF2B3, POLR1B, HGH1, INTS13, TBC1D2B, ENTPD1, WDR18, MFSD8, MIX23, SEPTIN6, CCND2, APBA2, ZNF711, DDX56, RXYLT1, KARS1, STOML2, BMP10, POU4F1, ARHGEF7, CCDC169, ADNP,
KATNB1, RUVBL1, ERO1B, PROSER2, DDX1, RNPS1, LDHAL6A, TMEM177, ATP9A, DUSP14, SENP6, GZMB, FOXRED1, KCNJ11, PITPNM2, SLC41A1, TASP1, GNA12, CTPS1, AGAP3, AHCTF1, PLXNA1, NOB1, METAP1, PEAK1,
MMP15, PRMT3, SEMA3F, CLUH, DDN, GPT2, FBXO41, PTPN3, RCC2, OR4K13, SLC7A5, PLAG1, PIERCE1, MRM3, SNX9, POLR1D, RPUSD2, MRPS25, UCK2, POLR2H, ALDH1B1, MEST, ARMCX3, TSR1, LARP1B,
RABEP1, SGPP1, NCR3LG1, MELTF, SLC25A19, PTBP2, PSMG4, YARS1, GBGT1, SLC3A2, TTC4, NIPA1, WDR74, KIFBP, RCN1, KAT7, AKR7A3, PRPS1L1, DIXDC1, PPME1, PPP2R2A, HMGA1, LAMP5, ULBP1, ADGRL1,
NDRG4, COLGALT1, TTC7A, DEPTOR, FAM156B, GNPTAB, GART, NAA10, CBARP, UHRF2, NIP7, NF2, NPRL3, NMUR1, PCYT2, PPM1H, INHBA, S1PR5, NLE1, C1orf198, NAA25, VPS54, EPOP, CNOT6L, ANKMY2,
NINL, MTG1, MLLT10, MRPS2, REXO2, OSBPL5, ZNF283, CCND1, STON1-GTF2A1L, CLIC3, PHF10, ANKRD18B, IGF1R, RPUSD4, NXPH4, PFKP, RAD51D, AGAP1, BPIFB1, PSAT1, PURG, DUS3L, IL12A, TMEM255A, FYCO1,
BOLA3, NPM3, PTS, PLPPR3, RPP25, EI24, OAS2, TONSL, HOXA10, ZBED3, HOXA13, CARM1, KIRREL3, EEF2KMT, EPB41L2, PPT2, MYO19, PDGFC, ERCC2, RIOX1, ZNF395, PHIP, RFTN1, GTF2I, DTD1,
SLC9C2, B4GALT2, TTC27, LARS1, ITPRIPL1, DIPK1B, ANKRD40, RHOBTB1, CCT3, SLC27A2, ATF7IP2, BCR, CMTM7, TGFBRAP1, XPO5, ADCY8, LONRF1, LAS1L, TTC28, SHOX2, ENTPD6, MRPL12, PFDN2, CHST10, GALP,
SHANK1, THAP7, SATB1, QPRT, SLC29A4, LRWD1, THAP4, METTL1, L3MBTL2, NGRN, EBF3, UTP25, EMILIN1, MTSS2, CDKN2C, COASY, TLN2, NKD1, KCNN2, HSPE1, DCDC2C, NUP153, RRP9, CYB5R3, IFI44,
PHKA2, WDR46, SLC17A9, ZNF792, WDR3, DHX30, SLC7A2, SDHAF4, ABTB2, POLR1G, MCOLN2, TET1, CCDC85B, TESMIN, CHRFAM7A, NAT10, MARS2, PACSIN3, PACC1, MAT2A, TOR1AIP2, QSER1, EXOSC5, KDM1A, PARVB,
IGLL1, SLC25A30, SEMA3G, INSIG1, GOLGA8R, MRTO4, ST6GAL1, DNAAF5, TIMM44, SMYD5, MTA3, GRWD1, DESI2, GARS1, RCC1, KRT81, TFAP4, TMEM209, MRAS, JADE3, SLC25A4, TRIM65, ZNF558, FAR2, TACR1,
CEP76, NOL7, CACHD1, FARSA, LINC02610, GSPT1, BYSL, RFX5, ZNF521, SLC20A1, MCM3AP, CDCA7L, PUF60, SPOUT1, NUFIP1, BATF3, NFIX, KAZN, MEIS1, GLI3, TGFBR3L, ERMARD, SLC49A3, NCOA3, PLEKHA1,
AHSA1, CCL28, ADISSP, ZNRF3, PYDC5, SFXN1, PLCG1, SLC25A22, KANK2, ACOD1, HSP90AB1, ENTR1, DOCK7, MCAT, URB1, MRPL4, TM2D3, DLL1, ATAD3A, SETD6, CELSR1, HEMK2, PFDN6, B3GAT3, PLS1,
SAMD11, KIF1B, WASF3, MESP1, GRAMD1A, EGFL7, GADD45GIP1, MDN1, VEGFB, RCOR2, DEAF1, ERLIN1, CLEC2D, PLEKHA5, SMIM10, HSPD1, ITGA11, RAB3IL1, GTPBP3, TRAF3, FOXD1, RPRD1A, PCGF3, THRA, DDX55,
NME1, NEIL2, EARS2, EBNA1BP2, ZNF584, DCAF4, CBX2, CD320, MZB1, SOX12, MECR, FAM89A, PPAN-P2RY11, KLHL23, PIK3C2B, CTXN1, SCLY, PDE4A, TARS1, MRM1, PPFIBP1, PWP2, PA2G4, ARMCX6, DCPS,
IARS2, ZNF75A, TRIP6, SORD, L3HYPDH, RHOF, SPIRE1, DHODH, YRDC, ZNF507, DNAJC19, ST3GAL4, GOLGA8N, SLAMF8, DYNC1LI2, TRIM27, SSRP1, ELOVL6, FBXO17, BCAT2, ALDH18A1, CEP43, AKR1B1, RRP1B, RADIL,
CADM1, FASTKD4, CENPV, IMP4, MATK, PUM3, RABEPK, SLC45A3, LMO4, DPH6, NKX3-1, CCDC86, NEK3, GPC1, DNAJA3, SRD5A3, SNRPF, RFESD, TERT, STK32C, FZD9, PTBP1, SLC11A2, AFMID, ECI1,
HIVEP2, LOC102724560, PCID2, MYC, KIRREL2, EEF2K, HELB, RDH10, AK2, ACTR3B, KCNQ4, TIMM50, ANKRD27, DIS3L, MYL9, QSOX2, LINC02762, STMN3, ZPR1, WDR35, TEAD4, PRDX1, ARHGEF12, BCL11A, DNAJC1,
PAXX, C2CD2, HMOX2, IRX5, GOLGA8Q, RHBDD3, SOCS2, THOP1, SPRED1, P2RX5, HNRNPL, RPAP1, COMTD1, JCAD, PUS1, NASP, SKIDA1, CPNE7, FARSB, BLMH, DENND11, ZNF598, NRARP, ATP1A3, MRPS26,
ALDH5A1, SEPTIN8, SURF2, HDDC2, CHST14, HS3ST1, ZNF587B, YBX3, INVS, TUBE1, ADAMTS9, KCNG1, ANKLE1, SRI, CYFIP2, CTSG, TMEM181, APOL4, MRPL36, NSMF, IRX3, DLL3, LRP5, FGFBP3, CCDC117,
DACT3, HNRNPM, SLCO4A1, NANOS1, PHF14, METTL3, LGALS12, CHST11, PDCD2L, ELFN1, CASKIN2, ANKRD16, BRWD3, PMEPA1, DTNB, WDR77, COG8, AARS1, PHKA1, MEN1, PTRH2, INTS10, MSRB3, SLC2A4, CCDC85C,
SFXN4, RHOT2, TENT5C, NUDC, TMEM67, EIF3B, NKD2, TRIM28, GTPBP6, SLC37A3, THEM4, HOXA11, INTS9, UNC5C, ADGRB1, PLA2G4A, AMER1, RGS16, EXOSC7, RRP12, WT1, THAP2, TNFRSF8, PSD3, EPHX2,
ECE1, IPO4, INTS12, RNF126, DACH1, MPZL1, GAMT, ARL2, GALE, TTC8, FPGS, PXYLP1, SPAG17, ERFE, IFT88, TUBGCP4, TEX10, STRIP2, JMJD1C, NEU3, IGSF10, SLC1A5, STEAP3, CHCHD10, MTHFD1,
BCL9, POFUT3, MEX3A, CABLES1, ACY1, LPCAT1, UBE3D, NR2C2AP, ARVCF, ASPNAT, BTG3, WNT10B, RANBP9, CSNK2A2, RNF169, CLDN23, TAF4B, FAIM, C1QBP, RNF187, GRB10, ZNF593, PODXL2, TYRO3, NOC2L,
MRPL17, DCUN1D5, EIF4EBP3, GPRIN1, EEF1A2, LETM1, PTPRN2, NOPCHAP1, KCNK5, TCF12, TRNP1, ICAM2, RAPH1, CARS2, HOOK2, AGMAT, UBL4A, ALDH1A3, AAMP, TBC1D19, ATP8B3, TJP2, KANK1, DPH2, LMLN,
BMPR1A, CACNB1, GATD3, PGAM5, NAF1, NAT14, ADNP2, STON1, GEMIN5, TWNK, CD81, TOMM40, PMPCA, SELENON, WWC1, GOLGA8O, NUDT8, F2R, EPN2, ATP8B2, ZIC2, EIF4EBP1, USP54, FOSL1, CDT1,
AGK, HES7, EMG1, QTRT1, RABGGTB, PALS2, FAF1, TMEM161A, JAG2, SAMD13, TGM5, AIRIM, FGFR4, NRTN, CD109, CUL4A, NOC4L, RCL1, TMEM41A, PFAS, CISD3, STK17A, GRPEL2, EXOC6B, BTK,
NKAP, NOL6, CARD10, NCAM2, ARG2, ARID2, CLASP1, PKN3, CCT7, DHX33, TIMCC, XPOT, TMEM120B, SLC39A4, MSANTD3, KBTBD6, HIC2, UAP1, ETS2, SYNPO2, WNK1, SETMAR, YARS2, BIVM, HSPA8,
ATF4, DUSP9, DTD2, MBNL2, POLM, METTL26, CSTF3, GPR63, CTPS2, PUS7, ARPC5L, CUX2, PEMT, REEP3, SRRD, NT5C3B, MAPKAPK5, IMPDH2, GNL3, ZNF512B, IGF2BP2, CTSV, CGREF1, PMM2, R3HDM1,
NAXE, HOXA9, RNF208, CELSR2, TMEM231, RUVBL2, EFNA5, PAOX, PRMT9, KAT2A, ADAM22, WDR4, COL1A2, SRMS, PRR5L, NCLN, SH3GL2, SATB2, MARS1, WNT7B, PIM3, MLST8, STXBP5, MRPS34, SLC35D4,
CBR1, HRAS, TBX20, CSNK1E, GNA11, ARHGAP8, LRRC34, PCDHGC3, ANKS6, RSAD1, CHRNA5, NREP, ADSL, SNX8, TSFM, GLT8D1, LRATD2, VARS1, MRPL21, EIF2S2, KRT18, HDHD5, COMMD3, IL32, LARS2,
ARHGAP23, ACOX3, SUPV3L1, PRSS12, SLC29A1, DKC1, UBQLN4, NDUFAF7, MREG, FHOD1, PLD6, RTN4RL1, C3orf80, UBE2S, PEX5, ZYG11A, MEF2C, PPP1R14B, ERGIC1, VSTM5, PPP5C, ATIC, TRIM16, HOXA7, SLC4A11,
TARBP1, HSPA4L, MXRA7, CAMKK2, LSM2, ECM1, PIP5K1A, AIG1, ASNS, ASIC1, CAMKV, EPDR1, ENDOD1, XPO6, DAZAP1, CDK5R1, PM20D1, DLGAP4, E2F5, BEND3, NUP210, GGA2, SLC19A2, SUN1, DUSP2,
FBXO21, DNMT3B, NTHL1, TRMU, MINDY4, NUP35, PRR5, TMT1B, IL15RA, INF2, RUBCNL, TANC1, PSPC1, MON1A, PIDD1, AMN, VSIG2, TUBG1, CEP70, BAMBI, RANGAP1, RAD23A, DDHD2, LANCL3, HEYL,
TRAF4, NRBP2, CYB5D1, FAM174B, XTBD1, LDHB, DDHD1, NTAQ1, TRIM7, REPS1, PRMT5, PYCR2, CPEB2, ANXA2R, RAB11FIP5, UTP4, TIMM23, ICA1L, SLC39A14, LTBP4, XRCC3, FKBP4, GLYAT, PGBD1, GNE,
IARS1, B9D1, PCOLCE2, PES1, DEPP1, POLR3H, GFM2, CELF1, NCS1, FGF8, SLC38A5, GPM6B, ELAC2, HYPK, FASN, KCNS3, TRIM47, FERMT1, BOP1, POLR3E, DGKI, PTK2, ZIC3, TYSND1, ZBED4,
IRAK1BP1, PYCR1, ZNF286A, NOL9, TBX3, BZW2, SSBP4, SPAG6, PPM1E, LIMA1, ACP6, PDCD2
